Organism: Homo sapiens
Source: Harmonizome dataset NIBR DRUG-seq U2OS MoA Box Gene Expression Profiles
Set type: drug perturbation
Association: gene-drug perturbation associations by differential expression of gene following drug perturbation
Measurement: gene expression by RNA-seq

Decreased expression (2):
- SMAD2 (SMAD family member 2)
- ALG1 (ALG1 chitobiosyldiphosphodolichol beta-mannosyltransferase)

Set: BE-70-CU78_10uM
Dose=10uM, 8-(2,1,3-Benzoxadiazol-5-yl)-1,7-naphthyridin-6-amine, Phosphodiesterase IV Inhibitors;TNF-alpha Release Inhibitors targeting PDE2A (Novartis, 21360934)
Link: https://pubchem.ncbi.nlm.nih.gov/compound/21360934
